# BRD-A25736793_everolimus_HCC515_24_h_10_um

Organism: Homo sapiens
Source: Harmonizome dataset LINCS L1000 CMAP Signatures of Differentially Expressed Genes for Small Molecules
Set type: small molecule perturbation
Association: gene-small molecule associations by differential expression of gene following small molecule perturbation
Measurement: gene expression by L1000 assay

Increased expression (33):
- PRAF2 (PRA1 domain family member 2)
- MET (MET proto-oncogene, receptor tyrosine kinase)
- CP (ceruloplasmin)
- ASPH (aspartate beta-hydroxylase)
- CD52 (CD52 molecule)
- DUSP6 (dual specificity phosphatase 6)
- GPX4 (glutathione peroxidase 4)
- CXCL9 (C-X-C motif chemokine ligand 9)
- FXYD2 (FXYD domain containing ion transport regulator 2)
- RGS1 (regulator of G protein signaling 1)
- TSC22D3 (TSC22 domain family member 3)
- ITGBL1 (integrin subunit beta like 1)
- WDTC1 (WD and tetratricopeptide repeats 1)
- SULT1C2 (sulfotransferase family 1C member 2)
- HPGD (15-hydroxyprostaglandin dehydrogenase)
- ABCC3 (ATP binding cassette subfamily C member 3)
- VAT1 (vesicle amine transport 1)
- AKR1C3 (aldo-keto reductase family 1 member C3)
- IDS (iduronate 2-sulfatase)
- SPRED2 (sprouty related EVH1 domain containing 2)
- 1060P11.3
- LDOC1 (LDOC1 regulator of NFKB signaling)
- PON2 (paraoxonase 2)
- AKR1C1 (aldo-keto reductase family 1 member C1)
- RAB4A (RAB4A, member RAS oncogene family)
- CRIP1 (cysteine rich protein 1)
- NQO1 (NAD(P)H quinone dehydrogenase 1)
- ATP2B1 (ATPase plasma membrane Ca2+ transporting 1)
- HOXD1 (homeobox D1)
- TPP1 (tripeptidyl peptidase 1)
- FHL1 (four and a half LIM domains 1)
- STAT1 (signal transducer and activator of transcription 1)
- AKR1C2 (aldo-keto reductase family 1 member C2)

Decreased expression (42):
ABCG2, ALDH1A1, ASCL1, AZGP1, CALML4, CCL2, CDC20, CDC42, CEACAM5, COL9A3, CSRP1, EFEMP1, ENOPH1, FABP5, HBB, HEPH, ICAM2, IGF1, IGFBP7, ITM2A, LMO4, MCAM, MEF2C, MSMB, NES,
NTRK2, OGN, PDIA6, PLA2G2A, RBP1, RPIA, RRBP1, SCGB2A2, SFRP1, SLC5A6, SPARC, SRPX, SRSF6, TFF3, TMEM158, VCAN, ZNF274
